CPC004 VCAP 6H-erythromycin estolate-10.0
Homo sapiens, Enrichr library LINCS L1000 Chem Pert

Set type: genes differentially expressed after treatment with a drug or compound
Resource: https://clue.io/

Up-regulated or higher (43):
CBFA2T2, DNAJC9, ASIC2, NAXD, CA12, DENR, CD68, CLTA, CCDC106, NOTCH1, PPIL2, ABL1, CAPRIN1, CRYZ, CRISP1, GNB5, EID1, INTS3, HLF, CLPX, CACYBP, TSR3, CHRDL1, DSG2, CDK2,
SPP1, BCAT1, CAPNS1, HLTF, ARHGAP28, DNAH3, DLGAP1, EP400, CDC14B, PPP2R3C, BMP7, DYRK1A, MSH6, AIMP2, EZH1, BATF, CIZ1, BTBD7

Down-regulated or lower (46):
WASHC3, TAF6, TMEM230, IGHMBP2, PHC1, CUL9, COCH, PHKA1, NEU2, NRF1, NOX4, CDKN2A, CCDC86, HAVCR1, KCNA3, HSPG2, HLA-DRA, ACTL7A, DDX31, ATP2B3, IGHM, IL27RA, LOC644450, AOX1, LIMCH1,
CDC14B, DTNA, BNC2, CTRB2, NPAS2, HBB, PAPPA2, PRPF4, MYO10, CYLD, ITGA2, PTPRC, CD86, CNPPD1, ITGA2B, CYP2A7P1, POU3F2, ENPP1, OR1D2, PATJ, BRD3OS
